Gene set: CPC006 VCAP 24H-fk506-22.2
Species: Homo sapiens
Database: Enrichr library LINCS L1000 Chem Pert
Set type: genes differentially expressed after treatment with a drug or compound
Resource: https://clue.io/

Up-regulated or higher (25):
- AKR7A3 (aldo-keto reductase family 7 member A3)
- AKT1 (AKT serine/threonine kinase 1)
- ATP2B3 (ATPase plasma membrane Ca2+ transporting 3)
- BAIAP2 (BAR/IMD domain containing adaptor protein 2)
- BET1 (Bet1 golgi vesicular membrane trafficking protein)
- BIRC3 (baculoviral IAP repeat containing 3)
- BTF3P11 (basic transcription factor 3 pseudogene 11)
- CDHR1 (cadherin related family member 1)
- CDKN2A (cyclin dependent kinase inhibitor 2A)
- CDKN2D (cyclin dependent kinase inhibitor 2D)
- CEP164 (centrosomal protein 164)
- DDB2 (damage specific DNA binding protein 2)
- ERLIN1 (ER lipid raft associated 1)
- FKBP1A (FKBP prolyl isomerase 1A)
- HDGFL3 (HDGF like 3)
- HGD (homogentisate 1,2-dioxygenase)
- IGHM (immunoglobulin heavy constant mu)
- KAZN (kazrin, periplakin interacting protein)
- KNG1 (kininogen 1)
- LHCGR (luteinizing hormone/choriogonadotropin receptor)
- MLLT11 (MLLT11 transcription factor 7 cofactor)
- PPARG (peroxisome proliferator activated receptor gamma)
- PTPRC (protein tyrosine phosphatase receptor type C)
- TAFAZZIN (tafazzin, phospholipid-lysophospholipid transacylase)
- TDRD3 (tudor domain containing 3)

Down-regulated or lower (12):
- LAGE3 (L antigen family member 3)
- CIAO3 (cytosolic iron-sulfur assembly component 3)
- AMD1 (adenosylmethionine decarboxylase 1)
- DTNB (dystrobrevin beta)
- ARHGAP25 (Rho GTPase activating protein 25)
- LYRM1 (LYR motif containing 1)
- ARMCX6 (armadillo repeat containing X-linked 6)
- MYL9 (myosin light chain 9)
- IMPDH1 (inosine monophosphate dehydrogenase 1)
- ATP2C1 (ATPase secretory pathway Ca2+ transporting 1)
- DAXX (death domain associated protein)
- P4HA2 (prolyl 4-hydroxylase subunit alpha 2)
